GSE143782 3 V 4 CALCITRIOL HUMAN
Homo sapiens, Enrichr library RummaGEO DrugPerturbations 2025

Study: GSE143782
Set type: genes differentially expressed after treatment with a drug or compound
Resource: https://rummageo.com/

Up-regulated or higher (698):
A1CF, AAAS, AAR2, AATF, ABCB4, ACBD6, ACSL6, ACTL6A, ACTR3B, ACTR5, ADCK5, ADNP, ADRA2C, ADRM1, AGAP3, AGXT, AK8, AKAP17A, AKAP8L, AKR1C4, ALKBH2, ALOX5AP, ALPL, ALYREF, AMER1,
ANGEL1, ANK2, ANKMY1, ANKRD23, ANO7, ANXA9, APCDD1, ARFGAP1, ARFRP1, ARHGAP39, ARHGEF16, ARID3A, ARID5A, ARL4D, ARL6IP4, ARSG, ART5, ARX, ASCL2, ASXL1, ATAD3C, ATG101, ATN1, ATOH8, ATP5MC2,
ATP5MF-PTCD1, AURKA, AXIN2, BAMBI, BCAS4, BCL11A, BICRA, BLOC1S1, BNIP1, BOP1, BORA, BUD23, BUD31, C14orf39, C1orf146, C1orf159, C1orf35, C22orf31, C22orf42, CACHD1, CACNB1, CALHM2, CASS4, CATSPER1, CATSPERQ,
CBFA2T2, CBX2, CCDC116, CCDC167, CCDC188, CCDC59, CCNI2, CCR1, CCR3, CD163L1, CD27, CD8A, CD8B, CD8B2, CDC34, CDK4, CEACAM21, CEBPB, CEL, CEP250, CFAP298, CFAP298-TCP10L, CFP, CGREF1, CHCHD2,
CHD6, CHERP, CHRNA1, CIB2, CLASRP, CMC2, CMSS1, CNOT3, CNPY2, COMMD3-BMI1, COMMD7, COMTD1, COPZ1, COX17, COX6A1, CPAP, CPNE1, CPSF4, CRACR2A, CRIPTO, CRLF1, CS, CSK, CSNK2A3, CST1,
CST2, CST4, CST7, CTNNBL1, CTTNBP2, CUL1, CYP19A1, CYP24A1, CYP27A1, DACH1, DAGLA, DAZAP1, DBF4B, DCAF15, DDN, DDX51, DDX55, DENND4B, DGKG, DHX34, DHX35, DIDO1, DISC1, DKC1, DMAP1,
DNAH12, DNAH17, DNASE1L2, DNLZ, DNMT3A, DOK7, DPEP1, DPM1, DTNB, DTNBP1, DUS3L, DUSP12, DUSP2, DVL3, DXO, DYNLRB1, E4F1, EDNRA, EHMT2, EIF2AK1, EIF2B1, EIF2S2, EIF3B, EMC9, EMG1,
ENO3, EPHB2, ERGIC3, ESPL1, ETF1, F13A1, FABP6, FAM178B, FAM180A, FAM186B, FAM193B, FAM53A, FASLG, FBRSL1, FBXL6, FBXO41, FEZF1, FIP1L1, FIZ1, FMC1-LUC7L2, FMNL3, FOXD1, FOXF1, FRAT2, FSD1,
FZD2, GAD1, GADD45G, GALP, GAREM2, GART, GDPD5, GET4, GGT7, GID8, GIGYF1, GMEB2, GNAS, GOLGA3, GOLGA7B, GPR173, GPR37, GRIK4, GSE1, GTF2IRD1, GZMB, HAUS5, HDDC2, HDGFL2, HENMT1,
HEPHL1, HMX2, HNRNPA1L3, HNRNPAB, HOGA1, HOMER3, HOXA10, HOXA7, HOXB4, HPN, HSPA9, HSPB1, HSPBAP1, HUNK, IGF2BP3, IL27RA, INPP5J, IQCB1, IRF2BP1, ISM1, ISY1-RAB43, ITFG2, ITPR2, JADE3, JRK,
JSRP1, KANK1, KATNA1, KCNIP2, KCNJ3, KCNJ5, KDM2B, KIF26B, KIZ, KLK12, KLK2, KLRC3, KMT2B, KMT5A, KRT23, KRT5, KRT74, KRT81, KRT83, KRTAP3-2, LAPTM5, LARGE2, LARP1, LARP6, LEF1,
LHX6, LIME1, LIN9, LNX1, LOXL3, LRFN1, LRMDA, LRRC10B, LRRC2, LRRC61, LRRC74A, LRRC75B, LSM14B, LSM2, LSM6, LSM7, LSM8, LTBR, LTF, LYAR, MACROH2A1, MAGOHB, MAN1A1, MAPKAPK5, MAT1A,
MBD4, MCIDAS, MCOLN3, MCRS1, MED22, MESP1, METAP1D, METTL1, METTL22, MEX3A, MFAP2, MIX23, MKX, MLF2, MLLT6, MOGAT1, MORC2, MPHOSPH6, MRGBP, MRGPRF, MRM2, MRPL11, MRPL13, MRPL15, MRPL21,
MRPL34, MRPL51, MRPL9, MRPS15, MRPS34, MSRB1, MSX1, MTA1, MTG2, MX2, MYBPC3, MYG1, MYH7B, MYLK2, MZT2A, MZT2B, NAB2, NABP2, NACA, NBPF11, NCALD, NCOA6, NCOR2, NDUFB11, NECAB3,
NELFA, NELFCD, NELFE, NEURL2, NFE2, NGDN, NKD1, NKG7, NLE1, NMNAT3, NMRAL1, NOP2, NOX3, NPEPL1, NPIPA8, NPM1, NPM3, NR2C2AP, NR2F1, NRROS, NSMCE4A, NSUN5, NT5C, NUDT1, NXPH3,
OGFOD2, OGFR, OOSP3, OPLAH, OR51E1, ORAI2, ORM2, OSBPL2, OSER1, OSR2, OTOF, OTP, OTX1, PA2G4, PABIR3, PABPC1L, PAFAH1B3, PAH, PALD1, PAM16, PARVG, PATZ1, PAX6, PAXIP1, PAXX,
PCBD1, PCDHB10, PCDHB12, PCDHB13, PCDHB15, PCDHB7, PCDHB8, PCDHB9, PCDHGA1, PDAP1, PDCD2L, PDRG1, PEDS1, PEMT, PEX5, PFDN4, PFDN5, PGAM5, PHB2, PHF5A, PHF8, PIGU, PITX1, PITX2, PKHD1,
PLA1A, PLA2G2F, PLA2G4D, PLA2G4F, PLAC1, PLAGL2, PLCG1, PLCG2, PLP1, PLXNB3, PMS2, POLE, POLR1G, POLR2F, POLR2I, POLR2J, POLR2J3, POM121, PON1, POP7, PPAN-P2RY11, PPP1R14B, PPP1R18, PPP1R35, PPP1R37,
PPRC1, PRDM13, PRELID3A, PRKAG3, PRKRIP1, PRMT1, PRPF40B, PRPF6, PRR19, PRR20G, PRSS33, PRUNE2, PSMA7, PSMG3, PSPC1, PTCD1, PTCH1, PTGES3L, PTK7, PTMA, PTMS, PUS1, QTRT2, RAB3IL1, RAB40AL,
RAD51D, RALY, RAN, RANBP1, RAPGEF4, RBBP8NL, RBM10, RBM17, RBM19, RBM28, RBM39, RBP5, REPIN1, REXO5, RHOT2, RIMBP2, RIOK1, RITA1, RLBP1, RNASE7, RNF114, RNF126, RNF44, RNPS1, ROMO1,
RP9, RPL12, RPL13A, RPL14, RPL19, RPL21, RPL27, RPL27A, RPL35, RPL35A, RPL36, RPL36A, RPL37, RPL37A, RPL38, RPL41, RPL6, RPL7A, RPLP0, RPP21, RPRD1B, RPRM, RPS12, RPS15, RPS17,
RPS21, RPS24, RPS25, RPS27A, RPS3, RPS6, RSL24D1, RSRC1, RTEL1, RUNX3, RUSC2, S100A2, SAMD10, SAMD3, SELENOH, SEMA4C, SEPHS1, SERPINF1, SERPINF2, SERPINH1, SETDB1, SFSWAP, SH2B2, SHC3, SHOX2,
SIX1, SKAP1, SLC18A1, SLC22A15, SLC25A13, SLC25A33, SLC35H1, SLC6A20, SLC6A6, SLC7A6OS, SLCO4A1, SLIT3, SMARCB1, SMARCC2, SMARCD1, SMARCD2, SMOC2, SMPD4, SMTNL2, SMUG1, SNAI1, SNRNP35, SNRPA, SNRPA1, SNRPC,
SNRPD2, SNRPF, SNRPG, SOSTDC1, SP8, SPATA25, SPATA33, SPATC1, SPI1, SPRR2A, SRSF9, STAU1, STEAP1B, STX16, SYK, SYNGR1, TAF1A, TBC1D30, TBKBP1, TCF7L1, TCOF1, TEAD4, TESK1, TEX101, TFAP4,
TGIF2, TH, THAP7, THOC5, THUMPD2, TIGD1, TIPE3, TLX1, TMA7, TMEM116, TMEM117, TMEM120B, TMEM150C, TMEM176A, TMEM216, TMEM255B, TMEM79, TMTC1, TOR3A, TPD52L1, TRAF5, TRIR, TRMT9B, TRMU, TROAP,
TRPV6, TSPEAR, TTC23L, TTC31, TTLL10, TUBB8, TULP1, TYRO3, UAP1L1, UBE2C, UBE2L5, UBE2S, UCKL1, UNKL, UQCC1, UQCC3, UQCRHL, URGCP-MRPS24, USP25, USP30, VANGL2, VDAC2, VWA2, VWF, WASHC1,
WASHC3, WDR53, WDR72, WFDC11, WFDC9, WFS1, WIF1, WIZ, WNT5B, XRCC1, YDJC, YTHDF1, ZBTB12, ZBTB39, ZBTB49, ZC3H18, ZCRB1, ZGPAT, ZIC5, ZNF200, ZNF202, ZNF219, ZNF251, ZNF26, ZNF263,
ZNF3, ZNF32, ZNF335, ZNF384, ZNF385C, ZNF394, ZNF395, ZNF473, ZNF503, ZNF519, ZNF579, ZNF593, ZNF598, ZNF696, ZNF7, ZNF74, ZNF783, ZNF84, ZNF850, ZNG1C, ZNRF3, ZSCAN9, ZXDC

Down-regulated or lower (1025):
ABCA1 ABCA8 ABCC3 ABCD3 ABCG1 ABRAXAS1 ABTB3 ACD ACER3 ACOX1 ACSM6 ACTG1 ACTR10 ACTR2 ADAM9 ADAMTS7 ADAMTSL4 ADAP2 ADCY9 ADGRG6 ADPRM ADRA1B AFF4 AFTPH AGFG1
AGGF1 AGPS AGR3 AGRN AHNAK AHNAK2 AHR AKAP10 AKAP11 AKR1B10 ALAD ALDH3A2 ALG2 ANKRD33B ANKRD60 ANO5 ANXA2 ANXA5 AP1G1 AP1S3 AP2A2 AP5B1 APBB1 API5 APLP2
APOOL APP APPBP2 ARF4 ARFGAP3 ARFGEF3 ARFIP1 ARHGAP29 ARHGAP44 ARHGEF18 ARHGEF37 ARID5B ARIH1 ARL5A ARL6IP1 ARL6IP5 ARL8B ARMCX1 ARMCX3 ARPC5 ARRDC4 ARSA ASPHD2 ATAD1 ATG5
ATL2 ATL3 ATP11B ATP1B1 ATP2B4 ATP2C1 ATP7A AXL B3GNT7 B4GALT6 BACE2 BAG4 BAG5 BBS12 BCAM BEX2 BHLHE41 BIRC2 BIRC6 BLNK BLOC1S6 BLTP1 BMP2 BMP2K BMPR2
BNIP2 BNIP3L BOK BOLA2B BRIP1 BROX BRWD1 BRWD3 BTBD1 BTBD7 BZW1 C11orf24 C11orf42 C11orf68 C18orf32 C1GALT1 C1orf115 C1orf116 C2orf69 C5orf15 C5orf46 C6orf120 C6orf62 C8orf48 CAAP1
CAB39 CABIN1 CACNG6 CACUL1 CALCOCO2 CALM2 CAPN2 CAPRIN2 CAPZA1 CAPZA2 CARMIL1 CARNMT1 CAV1 CAV2 CBLN3 CBR4 CCDC122 CCDC184 CCDC28A CCDC39 CCDC47 CCDC6 CCDC68 CCDC85A CCDC90B
CCN2 CCNC CCNDBP1 CCNG1 CCNYL1 CD109 CD151 CD164 CD24 CD2AP CD55 CD58 CD59 CD70 CD93 CDC37L1 CDC42BPB CDC42EP2 CDC42SE2 CDC50A CDC50B CDO1 CDR2L CEBPZOS CELF2
CEPT1 CERT1 CFAP300 CFAP57 CHEK2 CHIC1 CHMP1B CHMP2B CHORDC1 CHST2 CLDN10 CLEC3A CLIC5 CLINT1 CMPK1 CMTM6 CNMD CNNM1 CNNM4 CNOT12 CNTN3 COL13A1 COL4A3 COL4A4 COPB1
COPS2 CPM CPNE3 CPNE8 CPO CPT1A CPT2 CRB3 CRBN CREB3L1 CREBRF CRIM1 CRIPT CRK CRLF3 CSDE1 CSNK1G3 CTBS CTSE CX3CL1 CYB5D2 CYB5R3 CYBRD1 CYFIP1 CYP4F12
CYSTM1 DAB2IP DAPK1 DCHS1 DCPH1 DDAH1 DDX6 DENND1C DENND4A DEPP1 DERL2 DGCR2 DGKE DGKH DHRS1 DIPK2A DKK1 DLST DMXL1 DNAAF8 DNAAF9 DNAH5 DNAJA4 DNAJB14 DNAJB9
DNAJC3 DNER DOCK7 DORIP1 DPP8 DPYSL2 DUSP4 DYNLT3 ECE1 ECHDC1 EDEM3 EDIL3 EEIG2 EGFR EHD2 EHF EIF2AK3 EIF4E3 ELK4 ELMOD2 ELOVL1 ELOVL4 ELOVL7 ELP2 EMC1
EML4 ENTPD5 ENTREP1 EPB41L2 EPPK1 ERGIC1 ERLEC1 ERLIN2 ERMAP ESAM ETFA ETFBKMT ETFDH EVI2A EVI5 EXOC8 EXT2 F2R FAHD1 FAM114A1 FAM120A FAM135A FAM199X FAM241A FAM3C
FAM8A1 FAR1 FARP2 FBLIM1 FBXL17 FBXL5 FBXO2 FBXO28 FBXO3 FBXO32 FBXW11 FCGBP FCHO2 FCRL6 FER FEZ2 FFAR4 FGF10 FGF13 FGFR2 FHIP2A FKBP2 FLNB FNIP2 FOXD2
FOXE1 FOXO1 FPGT FRK FRYL FUT8 FYCO1 FZD5 G3BP1 G3BP2 GABARAPL2 GABPA GABRP GALNT1 GALR3 GAPDHS GAS2L2 GASK1B GCNT3 GDAP2 GDI2 GDPGP1 GINM1 GJA3 GLRB
GLRX GMFB GNA11 GNA13 GNAI3 GNAQ GNG10 GNG12 GNPDA2 GOLM2 GOLPH3L GP1BA GPD1L GPR68 GREB1L GRIN3B GRN GSKIP GSN GSTM2 GSTM4 HAPLN3 HCFC1R1 HDHD2 HERC4
HIGD1A HIPK3 HMSD HOMER2 HS3ST3A1 HSD17B11 HSDL2 HSPA1A HSPA2 HSPG2 HTR1B HTR2A HUWE1 HYCC2 IBTK IFI35 IFNAR1 IFNGR1 IFT70A IFT70B IGIP IL10RA IL18R1 IL1RN IL6R
IL6ST IL7 IMPACT INA INO80D INSIG2 INSL6 INSR IPMK IQGAP1 IRF6 ISCA1 ITFG1 ITGA2 ITGA3 ITGA6 ITGAV ITGB1 ITGBL1 ITPRIP ITSN1 IVD JAK2 JCAD JMY
KBTBD3 KCNA6 KCNC4 KCNJ12 KCTD21 KCTD4 KHNYN KIF13A KLF3 KLF5 KLF9 KLHL28 KLHL34 KRABD1 KRCC1 KRT13 KRT15 KRT19 KYAT3 LACC1 LAMTOR3 LAPTM4A LAYN LCOR LDLR
LEPROT LGALS3BP LGMN LGR4 LIN7C LLGL2 LMBRD1 LMBRD2 LMO7 LNPEP LNX1 LONP2 LONRF2 LPCAT1 LPP LRAT LRIG2 LRP10 LRPAP1 LRRC1 LRRC73 LRRC8B LRRFIP1 LTN1 LYSMD3
LYZ MACIR MAGED4 MAGED4B MAGT1 MAL2 MAML3 MAN1A2 MAN1B1 MAN2A1 MAOB MAP3K2 MAP3K5 MARCHF3 MARCKS MAT2B MBNL1 MBNL2 MBNL3 MCTP2 MCU MED31 METTL23 MFAP3 MFGE8
MGST2 MIA3 MIER3 MINDY2 MINPP1 MMAA MMADHC MMGT1 MMP28 MMP7 MOB1A MOB1B MOB3A MOB4 MOSMO MPRIP MPZL3 MRPS10 MTMR10 MTMR9 MUC1 MUC12 MUC16 MUC4 MUC5AC
MUC5B MUCL3 MYH9 MYO18B MYO1D MYORG MYT1 MYZAP N4BP1 NAALAD2 NAP1L2 NBPF1 NBR1 NCOA4 NCOA7 NDN NECAP2 NECTIN3 NEFM NEK7 NFIB NHSL3 NIBAN2 NIPA1 NIPAL1
NIPAL3 NLRX1 NMNAT1 NMT2 NOVA1 NPAS1 NPBWR1 NPTN NR3C1 NR3C2 NR5A2 NRAS NRDC NSUN4 NT5C2 NT5DC1 NTN4 NUDT6 NUMB NUPR2 NUS1 OCEL1 OMA1 OPN3 OSTF1
OTOP3 OTULINL PADI2 PAFAH1B1 PAFAH1B2 PAFAH2 PAG1 PALS1 PANK3 PARD6B PARP4 PCDH1 PCDH15 PCDH7 PCDHGB5 PCGF5 PCMTD1 PCSK5 PCYOX1 PDCD6IP PDE6B PDGFRL PDLIM5 PDSS2 PDZD8
PER1 PEX13 PEX6 PFKFB2 PGGT1B PGM3 PGRMC2 PHC3 PIAS1 PIAS2 PICALM PIGB PIGF PIGN PIGR PIGV PIK3CB PITPNM3 PITRM1 PJA2 PKDCC PKIB PKP2 PLAC8 PLCD3
PLCE1 PLEKHG1 PLOD1 PLPPR2 PLS1 PLSCR4 PNPLA6 PNRC1 POC1B-GALNT4 PPA2 PPM1A PPM1J PPP1CB PPP1R3C PPP2R5B PPP3CA PPP3CB PPP3R1 PPP4R2 PPP6C PRKAA1 PRKAR2A PRKCSH PRR14L PRRC1
PRSS3 PRXL2B PSD3 PSEN1 PSMD10 PSPN PTEN PTGER4 PTP4A1 PTP4A2 PTPRK PTTG1IP PUM2 PURA PXMP2 QSOX1 RAB10 RAB14 RAB18 RAB1A RAB1B RAB27B RAB32 RAB39B RAB3B
RAB3GAP1 RAB40B RAB5A RAB6B RAB6D RAB8B RABGAP1 RAP1A RAP1B RAP1GDS1 RBM43 RBM46 RBM47 RBP7 RC3H1 RDH8 REEP3 REEP6 REG4 REL RELL1 REPS1 REST RETREG3 RETSAT
RGPD1 RGS2 RGS22 RICTOR RIMBP3 RIMOC1 RIMS4 RNF11 RNF139 RNF141 RNF150 RNF217 RNPEPL1 RO60 ROPN1 RPE RPE65 RPH3AL RPS6KA1 RPS6KA6 RRAGC RRAS2 RSBN1 RSPH1 RSPH3
RSPRY1 RTN4 SAMD8 SAMTOR SAR1A SAR1B SAV1 SAYSD1 SCAMP1 SCAMP2 SCARB2 SCIN SCOC SDCBP SDHD SEC22B SEC23A SEC24A SEC24D SEC31A SELENOF SELENOS SERAC1 SERINC1 SERPINB5
SERPINB7 SERTAD2 SERTAD4 SETD7 SGMS2 SGPP1 SGSM3 SH3RF1 SHOC2 SIAE SIDT1 SIDT2 SIGLEC15 SIKE1 SLAIN2 SLC15A1 SLC17A5 SLC22A17 SLC25A23 SLC25A24 SLC25A46 SLC26A4 SLC27A6 SLC30A1 SLC30A6
SLC30A7 SLC30A9 SLC35A1 SLC35A3 SLC35F3 SLC35F5 SLC38A10 SLC39A9 SLC40A1 SLC41A2 SLC44A1 SLC44A3 SLC5A3 SLC60A1 SLC6A3 SLC7A2 SLC9A7 SLCO2B1 SLK SLMAP SLPI SLTM SMAD3 SMAP1 SMIM10L2B
SMIM14 SNAP23 SNX14 SNX6 SNX7 SOCS5 SOD2 SOS1 SOX21 SP8 SPA17 SPAG16 SPAST SPATA20 SPATS2L SPCS3 SPDEF SPG11 SPON1 SPOPL SPPL2A SPRED1 SPTBN1 SPTLC1 SPTLC2
SPTY2D1 SQOR SRP72 SSPN SSR1 ST6GALNAC2 STAM STAM2 STC1 STK17A STOM STOX2 STRN STX12 STX7 STX8 STYX SUCLG2 SUCNR1 SUMF1 SURF4 SYCP2 SYNC SYNJ2BP SYNPO
SYPL1 SYT12 SYT13 SYT9 SYTL4 TAB3 TAF13 TASOR TBC1D23 TBL1XR1 TBXAS1 TC2N TCN1 TDRP TENT4B TENT5A TEP1 TFCP2L1 TFF1 TGFBR2 THUMPD1 TLE1 TLN1 TLR5 TM4SF1
TM9SF3 TMBIM4 TMCC1 TMED3 TMED5 TMED7 TMED7-TICAM2 TMEM107 TMEM123 TMEM125 TMEM135 TMEM144 TMEM161B TMEM167B TMEM170A TMEM179B TMEM181 TMEM184B TMEM217 TMEM245 TMEM256 TMEM45B TMEM50B TMEM59 TMEM87B
TMSB15B TNFAIP8 TNFRSF11A TNFRSF21 TNIK TNKS2 TNPO1 TOB1 TOGARAM1 TOR1AIP2 TOR4A TP53INP1 TPMT TPPP TRAF6 TRAK1 TRAM1 TRAPPC6B TRIM13 TRIM2 TRIM23 TRIM25 TRIM33 TRIM7 TRMT1L
TRNP1 TSC22D2 TSPAN13 TSPAN3 TSPYL1 TTLL12 TUB TUBB4A TUBB6 TUSC3 TVP23B TVP23C-CDRT4 TWSG1 TXNDC17 UBASH3B UBE2D1 UBE2D3 UBE2G1 UBE2Z UBE4A UBQLN2 UBR2 UBR3 UBR4 UBTD2
UEVLD UGCG UGP2 UGT1A1 UGT2A3 UGT2B15 UHMK1 UMAD1 UNC5D USO1 USP34 USP53 VAMP2 VAMP3 VAMP7 VAT1 VCPIP1 VILL VNN1 VPS13D VPS26A VPS35 VPS37A VPS39 VPS4B
VSIG10L VSIG2 VSTM2L VSTM5 VTA1 VWA5A WDR44 WDR89 WFDC12 WIPF3 WNT7A WSCD1 WWTR1 XIAP XRN1 YIPF3 YIPF4 YIPF5 YIPF6 YOD1 ZBED6 ZBTB1 ZBTB41 ZBTB6 ZCCHC2
ZDHHC11 ZER1 ZFAND5 ZFAND6 ZFYVE28 ZG16B ZIM3 ZMYM1 ZMYM6 ZNF132 ZNF229 ZNF287 ZNF304 ZNF334 ZNF462 ZNF518A ZNF624 ZNF652 ZNF780A ZNF883 ZSCAN12 ZSCAN23 ZSWIM6 ZSWIM7 ZXDB
